Gene list: PDXK
Species: Homo sapiens
Database: Harmonizome dataset LINCS L1000 CMAP CRISPR Knockout Consensus Signatures
Description: pyridoxal (pyridoxine, vitamin B6) kinase. The protein encoded by this gene phosphorylates vitamin B6, a step required for the conversion of vitamin B6 to pyridoxal-5-phosphate, an important cofactor in intermediary metabolism. The encoded protein is cytoplasmic and probably acts as a homodimer. Alternatively spliced transcript variants have been described, but their biological validity has not been determined. [provided by RefSeq, Jul 2008] (NCBI Entrez Gene Database, 8566)
Link: https://ncbi.nlm.nih.gov/gene/8566
Set type: gene perturbation
Association: gene-gene associations by differential expression of gene A following perturbation of gene B
Measurement: gene expression by L1000 assay

Increased expression (250):
RPS4Y1, ASRGL1, IFITM1, PROM1, PLK1, TNFSF10, GALNT6, LSM5, TADA2A, MMP12, CLCA1, ARID4A, NPTX2, CDCA4, PUF60, HAL, BGN, DLGAP5, IGFBP2, RXYLT1, NR2F2, KIF20A, DNASE1L3, CXCL14, SPARCL1,
IQGAP2, CCNE2, ITM2C, IGFBP4, ANO1, KLK6, IGFBP5, CRYL1, RARRES1, OLFM1, EIF1AY, COL3A1, CCNA2, KDM5D, SLC39A8, TIMM9, MGLL, COLEC11, IFITM2, RGS10, TXNDC9, KIF14, CHN2, CA2, BATF3,
RFK, ZMYM2, SPC25, CCNB1, NFIB, TMSB15A, GGH, FCGBP, FGFR1, CYBA, COL18A1, LIG1, TMT1A, MGP, SDHAF3, ANXA6, C1orf115, FBXO5, TMEM204, AZIN1, DDX10, RBM3, SUB1, DNAJB6, IDH2,
CD300A, TMPO, CXCL12, SLC47A1, PAPSS2, HS2ST1, SERPINA1, F2R, SELENOP, EIF4EBP1, TMEM176A, DCPH1, HMGCS1, NAT1, ENOPH1, PIMREG, GLB1L2, SIVA1, H2AZ2, CP, TRIM28, UGCG, LY6H, LYPLA1, SCD,
AK4, ASF1B, PEG3, SPINT2, PADI2, MYBL2, CRK, ECT2, GTSE1, KLK8, TBXAS1, KIF23, GSTO1, MYH10, ACTA2, CHI3L2, CD3E, PDE8A, DEFA6, CCK, CPVL, PDCD4, PLPBP, CA12, KLK10,
THOC7, CDKN1B, CD14, ARMCX6, RNF167, ZFAND1, DLK1, SIGIRR, ARL6IP1, EPHB2, KCTD12, PAFAH1B3, CEP57, SERPINB9, DEFB1, SHTN1, FABP7, ARHGDIB, DHCR7, POSTN, SERPINA3, DPY19L4, INSR, ATXN1, ATG3,
LEFTY1, CLEC11A, H1-0, METTL9, RMI1, HS3ST2, MAD2L1, LCP2, PBK, MICU2, ANP32E, OLFM4, NCALD, RBBP8, GNAQ, SHCBP1, ESD, KRT23, UGT2B17, CYP26B1, UGT2B15, MCAM, TNC, SREBF1, MTERF3,
VSNL1, TP53, LST1, CASP1, CMC2, CKAP2, ALDH1A2, DCXR, PLAAT4, RAB32, SKAP2, SULT1B1, AQP9, TMEM160, KLF10, PIN1, DDHD2, PIPOX, RAD21, PKP4, SH2B2, ST3GAL6, DMBT1, DEFB4A, MUC5B,
EFHD1, NHERF1, FBP1, PAK4, MKI67, P2RX4, COMMD8, CPT1A, MYCN, NDC80, ARG1, BDH1, HADHA, RNF138, SORL1, NFYB, MARCKS, INHBB, EVI2A, CRISPLD2, CARHSP1, MUC1, ATP2A3, NEIL3, BIRC5,
ANO10, DBF4, CLDN10, MRPL57, PPP1R2, LSM2, KRT1, RACGAP1, THY1, PRC1, COX7A1, PTPRN2, LMNB2, MARCKSL1, CPE, FXYD2, DPYD, IGF1, SPTLC1, MPZL2, CDCA3, PXMP2, NANS, PDE1A, CRYM

Decreased expression (247):
XIC, HSPA1A, RAI14, CYP4B1, SIK1, IRS2, TM4SF1, ATF3, FABP4, CD9, PPP1R3C, SUPV3L1, BMP2, TMEM158, MAGEA3, GADD45A, HSPB8, COL4A5, CHAC1, TENT5A, TPM2, TGFBR3, RFTN1, FHL1, PRTN3,
GNAS, HMOX1, QSOX1, DES, ODC1, GPNMB, H2BC12, GEM, NEAT1, FOLR1, DNAJA3, CXCL11, FIS1, LCP1, FOSL2, NR4A2, GNG11, SERPINB2, MAGEA1, ZEB2, PAX5, IL7R, TSPAN8, PPP1R15A, VGLL4,
ADH1B, FOXO1, PEG10, IGLL1, TNNC1, SOX11, SCPEP1, SEMA3C, BTG2, GATA6, ADIPOQ, GREM1, BACH2, MEIS2, SHC1, ADIRF, NR4A1, AKR1C2, ATP9A, TNFRSF10B, WT1, FXYD3, CTSA, MFAP5, MIR22HG,
CEACAM6, CXCL10, TNFSF4, TCL1A, RCAN1, TPSAB1, SLC75A1, VPREB1, OGN, DUSP1, TCF4, ROBO1, RGS16, MN1, SORBS1, GALNT14, JMJD6, ADAMTS1, EHD3, RIPOR2, BEX1, DUSP2, ANKRD10, AZU1, PRAME,
KRT13, PPP3CA, TNFRSF21, PFKM, ELANE, PCOLCE2, AKR1C1, GPRC5A, CPA3, TGIF1, PSCA, STUB1, STX4, SLC16A4, CD79B, GULP1, IGF2BP3, CRYAB, AK1, TFPI2, GUSBP3, GRIA2, DHRS2, SPATA20, MTCL1,
PMP22, CHRDL1, PFKP, ACOT9, STK26, SNX7, CD19, MAGEA12, INPP4B, TTN, PDGFC, PDGFRL, SMYD3, CLGN, DPYSL3, CSRP1, AHNAK2, IGFBP6, H1-2, WLS, TNFRSF12A, DEPP1, MICAL1, GPR18, YBX3,
MSMB, EXT1, MAGED1, SESN1, MX2, ARNT2, LOX, CD69, HSPA6, COL4A6, RIN2, ARID4B, PCCB, LRRC17, COLEC12, KANK1, SSX1, PPARG, ENAH, PPFIBP1, PLTP, LPIN1, EGR1, CAPRIN2, PPIC,
PEA15, C1orf116, PIK3CD, CXCL13, SH3BGRL, LEPROTL1, PRKCA, PRSS23, FOXF2, MAP1LC3B, ITGAM, RGS13, SRP14, GOLGA8A, KLHL41, PRDX6, CCN2, DCN, FN1, CCN3, PCMTD2, CLU, TSPO, PXDC1, DNAJA1,
SPIB, SYNE1, PDE4D, SLC2A6, JUNB, CAMSAP2, AKR1B1, CTSE, CSRP2, CST7, GDF15, HTR2B, MSL1, DUSP4, ZFPM2, COL11A1, COL16A1, SLC38A1, LRIG1, HCRT, SNAP23, LDOC1, DCHS1, LGALS3BP, C3,
SFRP1, S100A8, GRB7, TACC2, PTPRM, VPREB3, TRAK1, SEMA6A, ITGA7, CSTA, CLIC5, EMP1, LBH, MSLN, TMEM43, FKBP4, ARMC9, ZNF394, PLA2G4A, B4GALT5, ZFP36, H2BC5
